Organism: Homo sapiens
Source: Enrichr library LINCS L1000 Chem Pert
Set type: genes differentially expressed after treatment with a drug or compound
Resource: https://clue.io/

Up-regulated or higher (55):
- TP53 (tumor protein p53)
- EIF4EBP1 (eukaryotic translation initiation factor 4E binding protein 1)
- PHYH (phytanoyl-CoA 2-hydroxylase)
- CASP7 (caspase 7)
- GREM1 (gremlin 1, DAN family BMP antagonist)
- LOC100505650
- AKR1C3 (aldo-keto reductase family 1 member C3)
- PDE8B (phosphodiesterase 8B)
- STC2 (stanniocalcin 2)
- ADRA2A (adrenoceptor alpha 2A)
- SLC67A1 (solute carrier family 67 member 1)
- CDKN1C (cyclin dependent kinase inhibitor 1C)
- CFDP1 (chromatin remodeling protein CFDP1)
- CXCL12 (C-X-C motif chemokine ligand 12)
- LPAR2 (lysophosphatidic acid receptor 2)
- VLDLR (very low density lipoprotein receptor)
- WT1 (WT1 transcription factor)
- EVI2A (ecotropic viral integration site 2A)
- CCL19 (C-C motif chemokine ligand 19)
- MYLIP (myosin regulatory light chain interacting protein)
- BHLHE41 (basic helix-loop-helix family member e41)
- HSD17B11 (hydroxysteroid 17-beta dehydrogenase 11)
- HERC5 (HECT and RLD domain containing E3 ubiquitin protein ligase 5)
- RGS13 (regulator of G protein signaling 13)
- PSAT1 (phosphoserine aminotransferase 1)
- DUSP3 (dual specificity phosphatase 3)
- CST1 (cystatin SN)
- ASNS (asparagine synthetase (glutamine-hydrolyzing))
- TPP1 (tripeptidyl peptidase 1)
- PPP1R3C (protein phosphatase 1 regulatory subunit 3C)
- EPCAM (epithelial cell adhesion molecule)
- MAP7 (microtubule associated protein 7)
- HLA-DQA1 (major histocompatibility complex, class II, DQ alpha 1)
- MEIS1 (Meis homeobox 1)
- DUSP1 (dual specificity phosphatase 1)
- PLPP2 (phospholipid phosphatase 2)
- CTSD (cathepsin D)
- SLC38A1 (solute carrier family 38 member 1)
- UBE3B (ubiquitin protein ligase E3B)
- PMAIP1 (phorbol-12-myristate-13-acetate-induced protein 1)
- CDK19 (cyclin dependent kinase 19)
- NNMT (nicotinamide N-methyltransferase)
- MSLN (mesothelin)
- SELENOP (selenoprotein P)
- NR3C1 (nuclear receptor subfamily 3 group C member 1)
- CARS1 (cysteinyl-tRNA synthetase 1)
- SQSTM1 (sequestosome 1)
- RGS1 (regulator of G protein signaling 1)
- XYLT1 (xylosyltransferase 1)
- LY75 (lymphocyte antigen 75)
- CLGN (calmegin)
- SCG2 (secretogranin II)
- SNHG32 (small nucleolar RNA host gene 32)
- GAS1 (growth arrest specific 1)
- TCEAL4 (transcription elongation factor A like 4)

Down-regulated or lower (53):
- MGP (matrix Gla protein)
- HK1 (hexokinase 1)
- NBL1 (NBL1, DAN family BMP antagonist)
- EZH2 (enhancer of zeste 2 polycomb repressive complex 2 subunit)
- POLE2 (DNA polymerase epsilon 2, accessory subunit)
- DDX3Y (DEAD-box helicase 3 Y-linked)
- PPIC (peptidylprolyl isomerase C)
- DTL (denticleless E3 ubiquitin protein ligase adapter)
- NUSAP1 (nucleolar and spindle associated protein 1)
- CCL2 (C-C motif chemokine ligand 2)
- CD9 (CD9 molecule)
- PCLAF (PCNA clamp associated factor)
- KCTD12 (potassium channel tetramerization domain containing 12)
- NES (nestin)
- CCL20 (C-C motif chemokine ligand 20)
- FOXG1 (forkhead box G1)
- RPS4Y1 (ribosomal protein S4 Y-linked 1)
- H2BC8 (H2B clustered histone 8)
- EPHA3 (EPH receptor A3)
- TYMS (thymidylate synthetase)
- ALOX5 (arachidonate 5-lipoxygenase)
- CEACAM6 (CEA cell adhesion molecule 6)
- CXCL8 (C-X-C motif chemokine ligand 8)
- EMP1 (epithelial membrane protein 1)
- PLBD1 (phospholipase B domain containing 1)
- CDO1 (cysteine dioxygenase type 1)
- RFC2 (replication factor C subunit 2)
- TUBA4A (tubulin alpha 4a)
- PCNA (proliferating cell nuclear antigen)
- GINS2 (GINS complex subunit 2)
- PNP (purine nucleoside phosphorylase)
- TUBB4B (tubulin beta 4B class IVb)
- CRELD2 (CRELD disulfide isomerase 2)
- HELLS (helicase, lymphoid specific)
- EFEMP1 (EGF-like fibulin extracellular matrix protein 1)
- TOP2A (DNA topoisomerase II alpha)
- IGFBP2 (insulin like growth factor binding protein 2)
- MLLT11 (MLLT11 transcription factor 7 cofactor)
- ATAD2 (ATPase family AAA domain containing 2)
- CHIC2 (cysteine rich hydrophobic domain 2)
- FGFBP1 (fibroblast growth factor binding protein 1)
- SUV39H1 (SUV39H1 histone lysine methyltransferase)
- KRT14 (keratin 14)
- H2AX (H2A.X variant histone)
- TCL1A (TCL1 family AKT coactivator A)
- BID (BH3 interacting domain death agonist)
- HSPA8 (heat shock protein family A (Hsp70) member 8)
- ALDH1A3 (aldehyde dehydrogenase 1 family member A3)
- CRABP2 (cellular retinoic acid binding protein 2)
- PLAT (plasminogen activator, tissue type)
- CDC45 (cell division cycle 45)
- TACSTD2 (tumor associated calcium signal transducer 2)
- GPRC5A (G protein-coupled receptor class C group 5 member A)

Gene list: LJP009 HCC515 24H-ponatinib-3.33
